Gene list: Oxabicycloheptene Sulfonate Recombination Antagonism GSE133941 1
Species: Homo sapiens
Database: Enrichr library RNAseq Automatic GEO Signatures Human
Study: GSE133941
Set type: genes differentially expressed between conditions of a GEO RNA-seq study

Up-regulated or higher (250):
SCD GTF3A CCT7 AKT1 RAN AHSA1 RNASEH2A CCT5 HSPA1A AKAP1 EPS15L1 PKD1 RUVBL2 GREB1 TUBB6 UBC MAPT CA12 MGP KARS1 NDUFS8 CTSD MREG EEF1A1 SLC1A5
RAVER1 CITED4 FLNB PA2G4 PKMYT1 PDAP1 HNRNPAB LARP1 PGAM1 H2AJ MDH2 KLF4 TMEM109 IPO4 DCTPP1 EIF3C ATP5F1B TAGLN2 GPI TUBA1B SYTL4 PPIA DOK7 PRRC2A SULF2
SUPT16H H2AX ACAT2 THSD4 LRRC59 POLA2 KRT8 STC2 GPR68 PKP3 ABHD2 TUBB RPL4 AREG AMZ1 GAPDH CXCL12 KRT18 SF3B3 HTT MCM3 PPIF GINS2 HSP90AB1 STMN3
SLC25A1 DEPTOR TPD52L1 ULK1 MCM2 NAB2 DHCR7 SIGLEC15 NSMF IGSF1 PHLDA2 HSPB1 ADISSP IGFBP4 GPRIN1 TBCA MCM6 RAPGEFL1 C19orf48P CASKIN2 SAMD1 PGAM5 HR FKBP5 TPI1
PFN1 CCT3 NR2C2AP LONRF2 EIF4A1 ADCY9 MYOF EEIG1 LMX1B NHERF1 IRAK1 TIMELESS CALR ZNF703 NOP56 CCND1 UGT2B15 NHP2 NFIC BICDL1 NUDC ATF5 TST LY6E LMNB2
RPLP0 FLNA RET HSPA8 CFL1 ACTN1 UNG FAM234A LDHA FASN FOXK2 CUEDC1 EMP2 METRN PGK1 LLGL2 CDH1 MCM7 RHOD PLXNA1 PRDX1 ILF2 TPBG MYBL2 POLE
MTHFD1 AHCY YBX1 ACTN4 TRIM8 NTN1 UHRF1 PSMA7 KIF26A PTMA TUBA1C MRTO4 TEDC1 WFS1 COL12A1 RPL13A C1orf226 ELAPOR1 DSCAM SOX3 RAMP3 TUBA1A ALDOA HNRNPA1 PHB1
PKP1 PPP4C EIF4G1 NME1 SCARB1 LDLR TUBB3 POLD2 TUBB4B XBP1 TTC7A PLXND1 TMSB4X GPRC5A MYB RARA C1QBP CYP26B1 LPCAT1 SLC7A1 EIF5A PKM FKBP4 TK1 TCOF1
SEPTIN9 DYNC2I2 CDC45 CELSR2 GLA ACTG1 KIF1C CAV1 OLFM1 HDAC11 DHX37 ACTB PAQR4 RAB31 MCM5 FMN1 RBM38 AP1B1 AC023283.1 SFXN2 PRELID1 MCM4 KRT19 GNA12 CALM3
MRFAP1 EBP ADCY1 HS6ST1 NTMT1 H3P6 THOC3 WRNIP1 IFRD2 PFKP TFAP2C SFN TMEM164 MKI67 WDR5 LIG1 LRFN4 SLC7A5 KLK11 ACOT7 NCOR2 PRSS23 TFF1 CCN5 PARP1

Down-regulated or lower (250):
PFDN4, BTF3L4, SUCO, RP11-382A20.3, SNX16, DPM1, TM9SF3, TENT2, DSTN, RNF11, KRIT1, PDS5A, TXNDC9, CCNC, NMD3, SLC38A1, ZBTB10, ZNF518A, GNG10, RAB27B, SEPTIN7, RAB11A, EEA1, CREB1, ZNF117,
MOB1B, THOC2, ARPP19, MPZL2, MTPN, FMR1, PPP4R3B, TMEM64, VPS26A, KLHL24, SLC27A6, RBAK, HLTF, VMP1, MTRNR2L12, GOLGA4, NPHP3, RHOQ, RAP1B, TASOR, SACK1B, KRABD5, PPP6C, MOB4, SSB,
ANKRD50, MCL1, UHMK1, CCNG1, CHMP2B, CALM2, SLC16A7, ARL8B, MYO1B, SENP6, CMTR2, TMTC3, SMIM14, MBTD1, NCOA3, DLD, FAM241A, ST8SIA4, EID1, BCAS2, ARHGAP5, ZNF654, SNX14, CCPG1, REL,
SKA2, PCMTD1, TRIP11, PIK3CA, TNKS2, FKBP3, NAA50, CAPZA2, SNX13, CERT1, PLEKHF2, RICTOR, NUDT4, POLI, SUMO1, SYNJ2BP, FUT9, ALCAM, NR1D2, IREB2, PERP, SIKE1, ERGIC2, PPP3CB, KLHL28,
SLC25A40, SIM1, IL13RA1, DMTF1, MRPL19, ABCA5, IPO7, PRPF40A, CMPK1, CCNG2, PTGES3, ERBIN, LPP, EPHA7, DGKH, BBS10, PNRC1, SLC25A36, ATRX, C1GALT1C1, RDX, ATP6V1C1, CD46, SLC12A2, DMXL2,
TRAPPC6B, BMI1, RRM2B, UBA5, PICALM, RP11-488L18.4, TMEM65, LYSMD3, CGGBP1, LRATD1, TM9SF2, LXN, MBNL3, MOSPD1, RIF1, GCC2, FHIP2A, AP000769.1, MYO6, PIK3C2A, CCNI, RND3, SMC4, DCPH1, EIF3E,
UACA, KRAS, RNF139, BRWD1, TOP2B, ZNF260, ATOSA, NCAM2, TMEM263, WASHC4, WASL, NUFIP2, GNPNAT1, BZW1, SOS1, XPO1, TMEM106B, TC2N, AZIN1, PHC3, TWF1, PHTF2, USP33, DCP2, QKI,
ROCK1, LTN1, SPPL2A, EMB, GOLT1B, DYRK2, MKLN1, NAMPT, STAG2, CPLANE1, ETNK1, TP53INP1, OCLN, CD47, ZNF780B, DIAPH2, APPBP2, GALNT7, STYX, NPNT, DHX40, NDUFA5, ZNF638, SLC25A46, CCDC170,
WWP1, PSD3, KTN1, CBX3, TRPM7, VPS13A, SAMTOR, SPTSSB, NAP1L1, PPP1CB, CD24, PCMTD2, SKIL, CIBAR1, KITLG, CYP1B1, DNAJB14, NR3C1, RBPJ, MICU2, CPEB2, CDK6, LARP4, MIS18BP1, NIPAL2,
NUS1, COPS2, ARPC5, KIF5B, ASPM, ZNF148, FAM199X, ATP2B1, ZNF277, MAL2, TPD52, CUL4B, GNA13, STK38L, CDC50A, NFYB, SLC30A1, PTPN12, SYCP2, NECAB1, CENPE, CREBZF, AKAP9, ANAPC4, ZNF83
